Gene list: spironolactone-1380
Species: Homo sapiens
Database: Harmonizome dataset CMAP Signatures of Differentially Expressed Genes for Small Molecules
Set type: small molecule perturbation
Association: gene-small molecule associations by differential expression of gene following small molecule perturbation
Measurement: gene expression by microarray

Increased expression (99):
- ACAN (aggrecan)
- ALG13 (ALG13 UDP-N-acetylglucosaminyltransferase subunit)
- ANXA11 (annexin A11)
- APOL2 (apolipoprotein L2)
- ARPC2 (actin related protein 2/3 complex subunit 2)
- ARVCF (ARVCF delta catenin family member)
- ATP2C1 (ATPase secretory pathway Ca2+ transporting 1)
- B3GAT3 (beta-1,3-glucuronyltransferase 3)
- BBS4 (Bardet-Biedl syndrome 4)
- BCL7C (BAF chromatin remodeling complex subunit BCL7C)
- BLTP3B (bridge-like lipid transfer protein family member 3B)
- BMAL1 (basic helix-loop-helix ARNT like 1)
- CACYBP (calcyclin binding protein)
- CALM1 (calmodulin 1)
- CBX5 (chromobox 5)
- CDKN2C (cyclin dependent kinase inhibitor 2C)
- CERT1 (ceramide transporter 1)
- CLCN6 (Cl-/H+ antiporter 6)
- CLCN7 (Cl-/H+ antiporter 7)
- CSTF3 (cleavage stimulation factor subunit 3)
- DERL2 (derlin 2)
- DHDDS (dehydrodolichyl diphosphate synthase subunit)
- DUS2 (dihydrouridine synthase 2)
- DUSP10 (dual specificity phosphatase 10)
- ERG28 (ergosterol biosynthesis 28 homolog)
- FAM153A (family with sequence similarity 153 member A)
- FASTK (Fas activated serine/threonine kinase)
- FBXO3 (F-box protein 3)
- FLNB (filamin B)
- GLRX3 (glutaredoxin 3)
- GLS (glutaminase)
- GUK1 (guanylate kinase 1)
- H2BC12L (H2B clustered histone 12 like)
- H2BC6 (H2B clustered histone 6)
- H4C11 (H4 clustered histone 11)
- HEXIM1 (HEXIM P-TEFb complex subunit 1)
- HINFP (histone H4 transcription factor)
- HNRNPD (heterogeneous nuclear ribonucleoprotein D)
- ICAM2 (intercellular adhesion molecule 2)
- IL6ST (interleukin 6 cytokine family signal transducer)
- KDM4C (lysine demethylase 4C)
- KIFC1 (kinesin family member C1)
- KLHL26 (kelch like family member 26)
- KLHL36 (kelch like family member 36)
- KRCC1 (lysine rich coiled-coil 1)
- LRRC37A2 (leucine rich repeat containing 37 member A2)
- MAN1B1 (mannosidase alpha class 1B member 1)
- MED18 (mediator complex subunit 18)
- MINDY1 (MINDY lysine 48 deubiquitinase 1)
- MYL10 (myosin light chain 10)
- NDRG2 (NDRG family member 2)
- NFKBIL1 (NFKB inhibitor like 1)
- NOAZFP (nucleolar atypical zinc finger)
- NPRL3 (NPR3 like, GATOR1 complex subunit)
- OGFR (opioid growth factor receptor)
- PARG (poly(ADP-ribose) glycohydrolase)
- PCDHGB5 (protocadherin gamma subfamily B, 5)
- PCSK1N (proprotein convertase subtilisin/kexin type 1 inhibitor)
- PDE6D (phosphodiesterase 6D)
- PDXK (pyridoxal kinase)
- PEX10 (peroxisomal biogenesis factor 10)
- PHLDA2 (pleckstrin homology like domain family A member 2)
- PIAS4 (protein inhibitor of activated STAT 4)
- PIDD1 (p53-induced death domain protein 1)
- PIK3IP1 (phosphoinositide-3-kinase interacting protein 1)
- PLS1 (plastin 1)
- POLD4 (DNA polymerase delta 4, accessory subunit)
- POLR2A (RNA polymerase II subunit A)
- PPP2R1B (protein phosphatase 2 scaffold subunit Abeta)
- PRF1 (perforin 1)
- PRKAR2A (protein kinase cAMP-dependent type II regulatory subunit alpha)
- PRPF39 (pre-mRNA processing factor 39)
- PRRC2C (proline rich coiled-coil 2C)
- PTX3 (pentraxin 3)
- RABGAP1 (RAB GTPase activating protein 1)
- RETN (resistin)
- RHOD (ras homolog family member D)
- RHPN1-AS1 (RHPN1 antisense RNA 1)
- RIPK1 (receptor interacting serine/threonine kinase 1)
- SAT1 (spermidine/spermine N1-acetyltransferase 1)
- SGTA (small glutamine rich tetratricopeptide repeat co-chaperone alpha)
- SLC25A23 (solute carrier family 25 member 23)
- SLC7A8 (solute carrier family 7 member 8)
- TAC3 (tachykinin precursor 3)
- TAF12 (TATA-box binding protein associated factor 12)
- TMEM259 (transmembrane protein 259)
- TNFAIP6 (TNF alpha induced protein 6)
- TREX1 (three prime repair exonuclease 1)
- TSPOAP1 (TSPO associated protein 1)
- TSPYL2 (TSPY like 2)
- VAMP1 (vesicle associated membrane protein 1)
- VPS13D (vacuolar protein sorting 13 homolog D)
- VPS26C (VPS26 endosomal protein sorting factor C)
- WHR1 (winged helix repair factor 1)
- ZDHHC4 (zDHHC palmitoyltransferase 4)
- ZGPAT (zinc finger CCCH-type and G-patch domain containing)
- ZNF688 (zinc finger protein 688)
- ZNF804A (zinc finger protein 804A)
- ZNF93 (zinc finger protein 93)

Decreased expression (100):
- ACTMAP (actin maturation protease)
- ACTR8 (actin related protein 8)
- AP1B1 (adaptor related protein complex 1 subunit beta 1)
- AP5S1 (adaptor related protein complex 5 subunit sigma 1)
- APH1A (aph-1A gamma-secretase subunit)
- ARHGAP45 (Rho GTPase activating protein 45)
- ATAD2B (ATPase family AAA domain containing 2B)
- BAHD1 (bromo adjacent homology domain containing 1)
- BCKDK (branched chain keto acid dehydrogenase kinase)
- BCORL1 (BCL6 corepressor like 1)
- BPNT2 (3'(2'), 5'-bisphosphate nucleotidase 2)
- CATSPERZ (catsper channel auxiliary subunit zeta)
- CCL2 (C-C motif chemokine ligand 2)
- CCP110 (centriolar coiled-coil protein 110)
- CEBPA (CCAAT enhancer binding protein alpha)
- CER1 (cerberus 1, DAN family BMP antagonist)
- CHAC1 (ChaC glutathione specific gamma-glutamylcyclotransferase 1)
- CHST4 (carbohydrate sulfotransferase 4)
- CIDEB (cell death inducing DFFA like effector b)
- CNPY3 (canopy FGF signaling regulator 3)
- COQ3 (coenzyme Q3, methyltransferase)
- CPAP (centrosome assembly and centriole elongation protein)
- CPOX (coproporphyrinogen oxidase)
- CRTAP (cartilage associated protein)
- CTAGE9 (CTAGE family member 9)
- CTNNAL1 (catenin alpha like 1)
- CUTC (cutC copper transporter)
- CXCL8 (C-X-C motif chemokine ligand 8)
- DDIT3 (DNA damage inducible transcript 3)
- DEAF1 (DEAF1 transcription factor)
- DLEU2 (deleted in lymphocytic leukemia 2)
- DNAJC1 (DnaJ heat shock protein family (Hsp40) member C1)
- DRAM1 (DNA damage regulated autophagy modulator 1)
- DYNC1I2 (dynein cytoplasmic 1 intermediate chain 2)
- ECD (ecdysoneless cell cycle regulator)
- FHOD1 (formin homology 2 domain containing 1)
- FRAT2 (FRAT regulator of Wnt signaling pathway 2)
- GALNT6 (polypeptide N-acetylgalactosaminyltransferase 6)
- GCA (grancalcin)
- GMEB1 (glucocorticoid modulatory element binding protein 1)
- GNAQ (G protein subunit alpha q)
- GOT2 (glutamic-oxaloacetic transaminase 2)
- GUSBP3 (GUSB pseudogene 3)
- H2AZ1 (H2A.Z variant histone 1)
- HDAC9 (histone deacetylase 9)
- HERC5 (HECT and RLD domain containing E3 ubiquitin protein ligase 5)
- HSPBP1 (HSPA (Hsp70) binding protein 1)
- IL4R (interleukin 4 receptor)
- ING3 (inhibitor of growth family member 3)
- INPP5E (inositol polyphosphate-5-phosphatase E)
- IRF8 (interferon regulatory factor 8)
- KCNMB1 (potassium calcium-activated channel subfamily M regulatory beta subunit 1)
- KDM3A (lysine demethylase 3A)
- LIMA1 (LIM domain and actin binding 1)
- LYRM2 (LYR motif containing 2)
- LZTR1 (leucine zipper like post translational regulator 1)
- MCRS1 (microspherule protein 1)
- MED23 (mediator complex subunit 23)
- MS4A6A (membrane spanning 4-domains A6A)
- NME6 (NME/NM23 nucleoside diphosphate kinase 6)
- NRGN (neurogranin)
- NUBP1 (NUBP iron-sulfur cluster assembly factor 1, cytosolic)
- NUBP2 (NUBP iron-sulfur cluster assembly factor 2, cytosolic)
- OGDH (oxoglutarate dehydrogenase)
- PAGR1 (PAXIP1 associated glutamate rich protein 1)
- PAK1IP1 (PAK1 interacting protein 1)
- PDPR (pyruvate dehydrogenase phosphatase regulatory subunit)
- PIGR (polymeric immunoglobulin receptor)
- POP1 (POP1 ribonuclease P/MRP subunit)
- PPIEL (peptidylprolyl isomerase E like (pseudogene))
- PUS7 (pseudouridine synthase 7)
- QTRT2 (queuine tRNA-ribosyltransferase accessory subunit 2)
- RFX7 (regulatory factor X7)
- RLIG1 (RNA 5'-phosphate and 3'-OH ligase 1)
- RUNX1-IT1 (RUNX1 intronic transcript 1)
- SCAMP5 (secretory carrier membrane protein 5)
- SEMA4D (semaphorin 4D)
- SLC25A32 (solute carrier family 25 member 32)
- SLC25A40 (solute carrier family 25 member 40)
- SLN (sarcolipin)
- SMU1 (SMU1 DNA replication regulator and spliceosomal factor)
- SSNA1 (SS nuclear autoantigen 1)
- ST3GAL5 (ST3 beta-galactoside alpha-2,3-sialyltransferase 5)
- SUZ12P1 (SUZ12 pseudogene 1)
- TAF5 (TATA-box binding protein associated factor 5)
- TENT5A (terminal nucleotidyltransferase 5A)
- TFB2M (transcription factor B2, mitochondrial)
- TMBIM4 (transmembrane BAX inhibitor motif containing 4)
- TMPRSS6 (transmembrane serine protease 6)
- TSC22D1 (TSC22 domain family member 1)
- TSR2 (TSR2 ribosome maturation factor)
- TTC27 (tetratricopeptide repeat domain 27)
- UIMC1 (ubiquitin interaction motif containing 1)
- XBP1 (X-box binding protein 1)
- XPOT (exportin for tRNA)
- YJU2B (YJU2 splicing factor homolog B)
- ZCCHC8 (zinc finger CCHC-type containing 8)
- ZNF140 (zinc finger protein 140)
- ZNF274 (zinc finger protein 274)
- ZNF529 (zinc finger protein 529)
